Organism: Homo sapiens
Source: Harmonizome dataset NIBR DRUG-seq U2OS MoA Box Gene Expression Profiles
Set type: drug perturbation
Association: gene-drug perturbation associations by differential expression of gene following drug perturbation
Measurement: gene expression by RNA-seq

Increased expression (10):
RPL28, RPSA, POLR2L, ARL14EPL, UBA52, TMSB10, FAU, RPL35, RPLP2, MRPL13

Decreased expression (4):
SLC7A5, APLP1, MOGAT1, RBM15B

Set: AC-00-BR21_0.01uM
Dose=0.01uM (Novartis)
